MGS1365 Murine male age12wk tib anterior day7 post glycerol injection v day0 GSE45577
Mus musculus, Enrichr library SysMyo Muscle Gene Sets

Study: GSE45577
Set type: genes differentially expressed in disease samples or models against controls
Resource: http://sys-myo.rhcloud.com/

Up-regulated or higher (251):
2900079G21Rik, A930003A15Rik, AB124611, Abca1, Abcc3, Abcg1, Abracl, Adam12, Adam8, Adgre1, AF251705, Agtr2, Ahnak2, Aif1, Akr1b8, Anpep, Anxa5, Aoah, Apobec3, Apoe, Arhgap11a, Arhgap30, Arpp21, Arrb2, Atp1b3,
Atp2a2, Aurkb, Bgn, Birc5, Bub1, C1qa, C1qb, C1qc, C1qtnf3, C3ar1, Calhm6, Ccdc141, Ccl22, Ccl5, Ccl8, Ccna2, Ccnb1, Ccr7, Cd52, Cd53, Cd68, Cd74, Cdc20, Cdk1, Cers6,
Cgref1, Chga, Chrna1, Chrnb1, Cilp, Ckap2, Cks1b, Clec4a3, Col14a1, Col18a1, Col4a1, Col5a1, Col5a2, Col5a3, Col6a1, Col6a2, Col6a3, Colec12, Coxfa4l3, Cpxm1, Csf1r, Cthrc1, Ctss, Cyba, Cyfip2,
Dclk1, Dlk1, Dram1, Dse, E2f2, Ebi3, Ect2, Efemp2, Efhd2, Efs, Eid1, Emb, Ephb3, Esco2, Ezr, Faap20, Fam167b, Fat1, Fbln7, Fbn2, Fcer1g, Fcgr2b, Fcgr4, Fgfr4, Fgfrl1,
Fkbp10, Fn1, Fndc1, Fndc3c1, Frmd4a, Frrs1, Fyb1, Gamt, Glb1, Gmfg-ps, Gpc4, Gpr34, Gpsm2, Grn, Gxylt2, H2-Aa, H2-Ab1, H2-DMb1, H2-Eb1, Hck, Hcls1, Dap, Igf2, Igfbp4, Igsf6,
Il10ra, Iqgap2, Itga5, Itgax, Itgb2, Kif11, Kif20a, Klra8, Klrd1, Krt18, Krt8, Laptm5, Lcp2, Lgmn, Lincmd1, Loxl1, Lpxn, Lst1, Ltbp2, Lxn, Ly86, Ly9, Maged1, Maged2, Mamdc2,
Man1c1, Map1b, Map4k4, Marcksl1, Mcm6, Mdk, Me2, Mest, Mfap2, Mmp13, Mmp2, Mmp3, Morc4, Mpeg1, Ms4a7, Myh3, Myh8, Mymk, Mymx, Myo7a, Ncam1, Ncapg2, Ncaph, Ndrg4, Nrk,
Nrm, Nrros, Nuf2, Olfml2b, Osbpl3, Pcbd1, Pclaf, Pcolce, Pdk3, Pdpn, Pgd, Pik3cg, Pld3, Pld4, Plxnb2, Pmaip1, Postn, Prc1, Prcp, Psat1, Pstpip1, Ptgr1, Ptprc, Ptpre, Rab15,
Rac2, Rassf5, Rhod, Rian, Rnf145, Rrm2, S100a4, Selplg, Sla, Serpinb1a, Sfrp2, Sgo2a, Shisal1, Slc25a45, Slc38a1, Slfnlnc, Sln, Smim3, Ssc5d, Stab1, Stac2, Sting1, Stx11, Sulf2, Tcaf1,
Tceal8, Tcf19, Tgfb1, Thbs3, Thy1, Tlr1, Tmeff1, Tmem132a, Tmem164, Tmem35a, Tmem98, Tnni1, Tnnt2, Top2a, Lcp1, Trim59, Tspo, Ttk, Ttc9, Ttyh3, Tubb5, Unc93b1, Usp11, Vim, Zdbf2,
Zfp90
